# Fedratinib (hydrochloride hydrate)_SHP-77

Organism: Homo sapiens
Source: Harmonizome dataset Tahoe Therapeutics Tahoe 100M Perturbation Atlas
Set type: drug perturbation
Association: gene-drug perturbation associations by differential expression of gene following drug perturbation
Measurement: gene expression by RNA-seq

Fedratinib (hydrochloride hydrate) perturbation in SHP-77 cell line (Tahoe Therapeutics)

Increased expression (100):
- PDE10A (phosphodiesterase 10A)
- SMOC1 (SPARC related modular calcium binding 1)
- ACTG1 (actin gamma 1)
- ENO1 (enolase 1)
- MCL1 (MCL1 apoptosis regulator, BCL2 family member)
- STC1 (stanniocalcin 1)
- VGF (VGF nerve growth factor inducible)
- MYH9 (myosin heavy chain 9)
- SNAP25 (synaptosome associated protein 25)
- TPM3 (tropomyosin 3)
- PSME4 (proteasome activator subunit 4)
- PEG10 (paternally expressed 10)
- PABPC1 (poly(A) binding protein cytoplasmic 1)
- NDRG1 (N-myc downstream regulated 1)
- SGIP1 (SH3GL interacting endocytic adaptor 1)
- TENT5A (terminal nucleotidyltransferase 5A)
- HNRNPA1 (heterogeneous nuclear ribonucleoprotein A1)
- HSP90AB1 (heat shock protein 90 alpha family class B member 1)
- CHGB (chromogranin B)
- LIFR (LIF receptor subunit alpha)
- FOS (Fos proto-oncogene, AP-1 transcription factor subunit)
- MED13L (mediator complex subunit 13L)
- SPTBN1 (spectrin beta, non-erythrocytic 1)
- CTNNA1 (catenin alpha 1)
- SFPQ (splicing factor proline and glutamine rich)
- BIRC6 (baculoviral IAP repeat containing 6)
- BZW1 (basic leucine zipper and W2 domains 1)
- PELI2 (pellino E3 ubiquitin protein ligase family member 2)
- HUWE1 (HECT, UBA and WWE domain containing E3 ubiquitin protein ligase 1)
- ADARB2 (adenosine deaminase RNA specific B2 (inactive))
- RORA (RAR related orphan receptor A)
- XPO1 (exportin 1)
- BNIP3L (BCL2 interacting protein 3 like)
- NALF1 (NALCN channel auxiliary factor 1)
- TSPYL2 (TSPY like 2)
- PRKDC (protein kinase, DNA-activated, catalytic subunit)
- DNAJC5 (DnaJ heat shock protein family (Hsp40) member C5)
- ZNF292 (zinc finger protein 292)
- CHD1 (chromodomain helicase DNA binding protein 1)
- CPE (carboxypeptidase E)
- AHR (aryl hydrocarbon receptor)
- CAMK1D (calcium/calmodulin dependent protein kinase ID)
- WRN (WRN RecQ like helicase)
- PTK2 (protein tyrosine kinase 2)
- DOCK5 (dedicator of cytokinesis 5)
- CAMTA1 (calmodulin binding transcription activator 1)
- UBR5 (ubiquitin protein ligase E3 component n-recognin 5)
- ARFGEF1 (ARF guanine nucleotide exchange factor 1)
- INHBA (inhibin subunit beta A)
- FAM13A (family with sequence similarity 13 member A)
- POTEF (POTE ankyrin domain family member F)
- RPRD2 (regulation of nuclear pre-mRNA domain containing 2)
- POLR2B (RNA polymerase II subunit B)
- MATR3 (matrin 3)
- HIVEP2 (HIVEP zinc finger 2)
- DGKD (diacylglycerol kinase delta)
- PCBP3 (poly(rC) binding protein 3)
- DIP2C (DIP2 acetate--CoA ligase C (putative))
- NR3C1 (nuclear receptor subfamily 3 group C member 1)
- SIK3 (SIK family kinase 3)
- CHD7 (chromodomain helicase DNA binding protein 7)
- GPCPD1 (glycerophosphocholine phosphodiesterase 1)
- MBNL2 (muscleblind like splicing regulator 2)
- GRB10 (growth factor receptor bound protein 10)
- PCBP2 (poly(rC) binding protein 2)
- RB1CC1 (RB1 inducible coiled-coil 1)
- HNRNPU (heterogeneous nuclear ribonucleoprotein U)
- GBE1 (1,4-alpha-glucan branching enzyme 1)
- PUM2 (pumilio RNA binding family member 2)
- ELP2 (elongator acetyltransferase complex subunit 2)
- NR4A1 (nuclear receptor subfamily 4 group A member 1)
- P4HB (prolyl 4-hydroxylase subunit beta)
- YTHDC1 (YTH N6-methyladenosine RNA binding protein C1)
- DPYSL3 (dihydropyrimidinase like 3)
- MSN (moesin)
- VMP1 (vacuole membrane protein 1)
- CDK5RAP2 (CDK5 regulatory subunit associated protein 2)
- TRIO (trio Rho guanine nucleotide exchange factor)
- ZCCHC7 (zinc finger CCHC-type containing 7)
- IGF2BP3 (insulin like growth factor 2 mRNA binding protein 3)
- TUFT1 (tuftelin 1)
- PPP6R3 (protein phosphatase 6 regulatory subunit 3)
- MAP2K1 (mitogen-activated protein kinase kinase 1)
- NIPBL (NIPBL cohesin loading factor)
- DNAJC3 (DnaJ heat shock protein family (Hsp40) member C3)
- PCSK1 (proprotein convertase subtilisin/kexin type 1)
- RPH3AL (rabphilin 3A like (without C2 domains))
- ANKHD1 (ankyrin repeat and KH domain containing 1)
- ZMYM2 (zinc finger MYM-type containing 2)
- KHDC4 (KH domain containing 4, pre-mRNA splicing factor)
- SSBP2 (single stranded DNA binding protein 2)
- AKAP13 (A-kinase anchoring protein 13)
- UBA2 (ubiquitin like modifier activating enzyme 2)
- CKAP5 (cytoskeleton associated protein 5)
- COPA (coat protein complex I subunit alpha)
- NBAS (NBAS subunit of NRZ tethering complex)
- REV3L (REV3 like, DNA directed polymerase zeta catalytic subunit)
- HSPA9 (heat shock protein family A (Hsp70) member 9)
- LDHA (lactate dehydrogenase A)
- GATAD2B (GATA zinc finger domain containing 2B)

Decreased expression (100):
HSP90AA1 FTL TENM1 GRIK1 PTMA RIMS2 KCND2 GAPDH ADGRL2 TXNRD1 KCNB2 RPS21 SNTG1 RPLP1 NKAIN2 TMSB10 SLC7A2 RPL35 RPLP2 ZNF804A PDE4D RPS8 FAM162A RPL34 IFI6
RPL35A RNF213 PHF14 FTH1 RPL38 WWOX RPL12 FAAH2 HMGB1 NCKAP5 RPS6 TOX WSB1 S100A9 SYT1 ATP5F1E ISG15 RPS19 RPS29 GPC5 PITPNM2 RPS25 MARCKS STXBP5 PDE4B
CHST11 PSMA7 TUBB SCG2 IMMP2L PDIA3 RPS24 RPS27 RACK1 PARK7 UBB RPS23 RPS16 NLGN1 SYT4 COX6A1 UQCRB TPT1 CHGA KIAA0825 PCSK2 CSMD3 ZMAT4 RPL5 TUBB4B
GNGT1 NOVA1 NBEA MARCHF1 TCF7L2 CHRM3 AKR1C2 KCNH7 RIT2 LRP1B MAGEA10 ITPR2 RPL8 RPL36 H1-0 VTI1A RPL32 EGR1 PFN1 COX4I1 RPL23 RPL6 RPS17 RPL36AL RALYL
